Gene set: Dioxane
Species: Homo sapiens
Database: Enrichr library LINCS L1000 Chem Pert Consensus Sigs
Set type: genes differentially expressed after treatment with a drug or compound
Resource: https://maayanlab.cloud/sigcom-lincs/#/Download

Up-regulated or higher (249):
A2M, ABCA2, ABCA8, ABHD17A, ADH1B, ADH1C, AGT, AHNAK2, AHR, AHSG, AK1, AKR1C1, AKR1C2, ALB, ALOX5AP, AMBP, ANG, APOA2, APOB, APOC3, APOH, ARAP1, ARG1, ARHGDIB, ASPN,
ATP11B, ATP1B3, ATP6V0E2, BAAT, BASP1, BCHE, BCL3, BRD2, BTG3, BTN3A1, C1S, CA12, CA2, CCL4, CCL5, CCNB1, CCNB2, CCNF, CD14, CD36, CD74, CD8A, CDC20, CDH1, CDK2AP1,
CEACAM7, CES1, CFB, CFH, CKAP4, CLCN3, COG7, CPNE1, CRABP1, CRABP2, CTSK, CX3CR1, CXCL8, CYCS, CYP4B1, CYTH4, DHRS2, DLD, DNAJB6, DNAJC9, DSP, DUSP2, E2F2, EFNA1, EGFL6,
EIF5, F12, F2, FABP1, FABP4, FAM162A, FBXO2, FCGR3B, FGA, FGB, FGFR3, FGG, FKBP11, FMO2, FXYD3, GALNT1, GGH, GNAS, GNLY, GOLGA8H, GPC3, GPM6B, GPX1, GZMA, GZMB,
GZMH, GZMK, HIGD1A, HIRA, HLA-DQA1, HMG20B, HMGCS2, HP, HPGD, HPRT1, HRAS, IDH2, IFI27, IKZF1, IL1RN, IL2RG, ISLR, ITGB1BP1, ITIH2, ITIH3, JCHAIN, KDM3A, KIF20A, KIF5B, KLF5,
KLRK1, KRT1, KRT10, KRT13, KRT14, KRT15, KRT16, KRT5, LAMB1, LANCL1, LMNA, LRRC15, LRRFIP1, LSP1, LSS, LTF, LUM, LYZ, MAFB, MAGEA3, MAGEA6, MAGT1, MAP4K4, MARCKS, MBP,
METRN, MFAP2, MMD, MMP9, MRPS16, MTUS1, MX1, MX2, MXRA7, MYCL, NAA15, NDRG2, NDUFAF3, NKG7, NRIP3, NSD2, ORM1, P3H1, P3H3, PAK1, PCOLCE, PDE3B, PDGFRL, PDPK1, PI3,
PIM1, PIP4K2A, PLA2G15, PLK1, PLSCR4, PLXNC1, PNKP, POLR2L, PPFIA1, PPOX, PRC1, PREP, PRF1, PRKCB, PRPS1, PSCA, PSMB5, PSMD10, PTTG1, RAB22A, REEP1, RER1, RGS1, RTL8C, S100A14,
S100A7, S100B, S100P, SCGB2A1, SCGB2A2, SELENBP1, SELENOP, SERPINB9, SERPINC1, SERPIND1, SERPINF1, SGPL1, SH3BGRL, SLC25A11, SLC26A2, SLIT2, SLPI, SMAD7, SNX7, SORBS1, SPATS2, SPINK1, SPINK5, SPRR1B, SRD5A1,
ST6GAL1, SUPV3L1, TARBP1, TF, TIMP3, TMEM14A, TMEM204, TMEM41B, TMEM45A, TMPRSS3, TNFAIP3, TNKS, TRIM29, TSPAN13, TTR, TUBB2A, TYMP, TYROBP, U2AF1, UAP1, UBE2C, UBE2S, UBL5, UPK3B

Down-regulated or lower (242):
ABCC4 ADCY1 ADM ADPRM AIDA AKAP12 ALOX15B AMIGO2 AOX1 AQP1 ARG2 ARHGAP6 ASNS ASS1 ATIC ATP1A2 BAG2 BEX4 BRINP1 CALB1 CALCRL CANX CASP10 CBS CCK
CCL18 CCNG2 CCNH CCNI CD1B CD1E CD46 CD55 CD86 CDC42EP3 CDH13 CDH6 CEMIP CEP57 CHAC1 CIAO3 CITED2 CLDN10 CLIP3 CNDP2 COL15A1 COLEC11 CRYBG1 CSGALNACT1 CXCL11
CYB5A CYP1B1 DCLK1 DDAH1 DDX42 DEPTOR DIRAS2 DKK1 DKK3 DLK1 DPP4 DPYSL3 DRAM1 EFEMP1 EGR3 EIF3D EIF3H EIF3L EIF4B ELMO1 EMX2 EPHA4 EPS8 ETHE1 F3
FADS3 FBN2 FHL1 FHOD3 FILIP1L FJX1 FLRT3 FSD1 G0S2 GAD1 GCH1 GDF15 GGT1 GNA14 GPRASP1 GPRC5B GPX3 GREB1 GREM1 GSPT2 GSTM3 GULP1 GYPC HDAC9 HMGCS1
HOXB2 HOXB6 HOXC10 HOXC6 HOXD1 HS3ST2 HS3ST3A1 HSD11B1 HSP90AB1 HSPA8 HSPH1 IARS2 IDO1 IGBP1 IGFBP5 IL13RA2 IL17RB IL6ST INHBB IPO7 IRS2 ITFG1 JAG1 JAM2 JUND
KAZN KBTBD11 KCNJ16 KL KLK2 L1CAM LARP6 LGR4 LMO3 LPAR2 LRP2 MAOA MAOB MDK MME MMP3 MRPS2 MYH11 MYL6B NDP NLGN4X NMD3 NOSIP NPY1R NT5E
OGT OLFM1 OSBPL10 OSMR OXTR P3H2 PCGF2 PDGFC PDZK1 PEX11A PFDN5 PFKP PHKA1 PITPNC1 PLA1A PLAAT3 PNOC POLG2 POLR1D PPP3CA PSAT1 PTHLH PTK2 PTPN2 PTPN3
PTPRO PTRH2 RAB23 RAMP1 RBP1 RCN1 REG1A REG3A RGS10 RGS17 RIMBP2 RPL26 RPL36 RPS4Y1 RPS6KA2 RRS1 RSL24D1 SALL1 SAMD4A SAP30 SCG2 SCG3 SEC14L1 SEL1L3 SERPINE1
SET SHC1 SHMT2 SLC1A3 SLC3A1 SLC47A1 SLC4A4 SLC7A1 SLCO2A1 SNAP25 SPART SPINT1 SSBP2 STAR STC1 STC2 SULF1 SUN1 SV2A TBL1XR1 TENM1 TFPI2 TGFA TIMM9 TLR4
TNFRSF11B TNIP1 TOB1 TOB2 TRAM1 TREM1 TRH TRIM2 TSPAN8 UFM1 VWF WNT5A WTAP ZBTB18 ZFAND1 ZNF43 ZNF589
